Silenced gene: STN1
Species: Homo sapiens
Database: CM4AI KOLF21J CRISPRi Gene Perturbation Atlas, Harmonizome

Up-regulated genes (314):
A4GNT ABCB11 ABCC2 ABI3 ADAMTS15 ADCY4 ADGRB1 AIPL1 ALAS2 ALDH8A1 ALOX15B ALOXE3 ALPK1 ANKRD31 ANKRD33 ANO3 ANXA1 AOC3 ARHGEF7 ARL5C ARRDC2 AVPR1A BAIAP2L2 BBS5 BCOR
BHLHA15 BOLL BRDT BRICD5 BTBD16 C12orf42 C1orf162 C1QTNF2 C1S C2CD2 C2orf78 C3orf80 CAPS CAVIN2 CCDC42 CCDC60 CCDC83 CCN3 CD5 CDC20B CERS3 CFAP20 CFHR4 CHCHD4 CHRNA10
CIAO1 CIMIP5 CLN3 CNDP1 CNTFR COMMD3 CORT CPA2 CPHXL CPLX1 CREG2 CRHR1 CSDC2 CSNK2A2 CSNK2A3 CYB561D2 CYBB CYP1A2 CYS1 CYSLTR1 DAW1 DCAF12L2 DENND2D DESI2 DGCR2
DKK1 DKK2 DPPA2 DRC7 DUSP28 DYDC1 DYRK1B ECM1 EDDM13 EEF1D EFTUD2 EPB41L1 ERAS ETV3L F13B F5 FA2H FAM110D FAM9B FATE1 FBP2 FBXO40 FER1L6 FETUB FGF18
FMO1 FNBP4 FOCAD FRMPD1 FXYD3 GABRQ GABRR1 GCNT3 GCOM1 GDPD3 GFAP GJA9 GJB5 GJD2 GLE1 GLRB GLRX GLT6D1 GOLGA8R GPR146 GPR150 GPR183 GPR75 GRAPL HAO2
HBZ HDC HMOX1 HNF1B HOATZ HPGDS HSPB6 HSPB7 HTR3E HTR6 HUS1B ICAM4 ICAM5 IER5L IFI16 IGIP IL17REL IL18R1 IL5RA INHBC ITGAD ITGAM ITGB1 ITIH2 ITPRID1
JAGN1 JSRP1 KAT2B KCNA7 KCNAB3 KCNE4 KCNJ4 KCTD4 KISS1 KLF9 LAMB4 LAMP2 LINC02798 LOC124906892 LPAR5 LRRC25 LRRC56 LRRK2 LYL1 MAB21L3 MAGEA4 MED30 METTL16 MOBP MSX1
MTHFD2 MUC6 MUSTN1 MYADML2 MYBPC3 MYH7B MYO1G MZB1 NABP1 NANOS3 NECAB1 NEFM NKPD1 NKX2-6 NLRP5 NOP9 NOTUM NPHS2 NPPC NPR3 NPTXR NRN1 NSF NSG2 NTRK1
NTRK2 NUP210L NXPE1 OGDH OLFM4 OOSP3 OR1F1 OR2A25 OR2H2 OR2T8 OR52I2 OR52N2 OR8G5 OSGIN1 OTUD6A PADI1 PADI6 PAX7 PCDHB4 PDZRN4 PHF24 PIP4P2 PITX2 PITX3 PLA2G2C
PLPP4 PODNL1 POU2F3 PPP1R14C PRICKLE4 PRR20G PSTPIP1 PTP4A3 RAB32 RAB44 RAMP3 RANBP3L RASA4 RBP2 REP15 RETSAT RFC1 RIBC2 RIIAD1 RNASE1 ROPN1B RRP1 RSPO1 RTRAF S100P
SCAI SCG5 SCNN1G SEC14L3 SERTM2 SETD6 SF3A3 SH3D19 SLC16A8 SLC22A11 SLC23A3 SLC25A2 SLC25A45 SLC2A7 SLC36A2 SLC8A3 SMIM41 SMOC1 SOX30 SP5 SPAG4 SPATA31F1 SPATA32 SPDYE16 SRPK3
SSTR1 SULT1A1 TADA2A TCHP TECTB TIMD4 TIMM8A TINAG TLE6 TLR3 TMEM130 TMEM190 TMEM225B TMEM238L TMPRSS4 TNFAIP2 TNFRSF13B TNFRSF6B TNFSF13 TNFSF9 TRIM15 TRMT9B TRPM1 TTC29 TXNDC16
UBTD2 UNC93A UPK3B USP47 VCX3A VTCN1 WNT9B WT1 YIPF7 ZDHHC6 ZMYND12 ZNF165 ZNF700 ZNF843
